Organism: Homo sapiens
Source: Harmonizome dataset LINCS L1000 CMAP CRISPR Knockout Consensus Signatures
Set type: gene perturbation
Association: gene-gene associations by differential expression of gene A following perturbation of gene B
Measurement: gene expression by L1000 assay

Increased expression (249):
IFI6, SCUBE2, GNAS, DNAJA3, WASL, TIMP1, SLC38A1, GUCY1A1, ADO, MAGED1, AKAP8L, PRDX2, KANK2, PTGIS, MN1, NBPF10, SCG5, SPINK1, GNA11, HAUS3, LTBP2, SC5D, CYFIP2, SLIT2, NFAT5,
SLC26A2, NFATC3, STK26, DEGS1, ENPP1, STK39, ADGRG2, MGP, WASF1, SORL1, COL4A5, PIK3R1, ADCY9, DAPK1, BRD4, DNMT3A, DDAH1, FAM120A, NAV2, MYO5C, ZNF91, CUX1, GLS, COL4A3, PRKCB,
SIKE1, KMT5B, INTS6, RETREG2, XYLT1, ZNF117, NEAT1, DYNLL1, PKD2, FIS1, RBM26, MICAL2, DPT, RAP2A, GAPDH, CSAD, ELN, ABAT, COL4A6, F5, CTSA, MXRA7, ESF1, ADGRF5, CHI3L1,
PRKCZ, CLGN, PCP4, ACVR1, MTCL1, KCNE4, GOLIM4, ABCA2, PHACTR2, ASS1, LY6E, SLC24A3, GPX7, NOTCH2NLA, AKR1C3, LPCAT1, PDE10A, PDPK1, SMAD7, ZNF12, MAF, NFIB, CCNG2, PROM1, SEPHS2,
MAP7, RAB8A, DCLK1, ADARB1, GOLGA8A, TXLNA, ZNF423, KLHDC10, PTP4A3, APOD, AZGP1, SRSF11, PEG10, TPSAB1, FAM117A, REEP1, ANKRD11, PRAF2, ST18, SUSD5, TMCC1, ATG4B, UGDH, SCRG1, FHL1,
SOBP, FAM110B, BMP2, NAA15, LUM, ATP5ME, LRP5, KIF14, DNAJB14, CPT1A, AKAP8, TRAF5, ZDHHC6, GOLGA8H, CERK, COL16A1, NPIPA1, SLC16A6, KLF13, KRAS, SLBP, BGN, SH3BGRL, CCND1, CYB5R3,
STK25, SPP1, FIP1L1, TRIM2, MGRN1, IQGAP2, TMSB15A, NSMF, CKAP4, TTC39A, INPP5A, CDIPT, SIDT2, KCNS3, KAZN, ADD1, STK38, DPYSL2, FN1, PTP4A2, NOTCH1, TMT1A, PLCB3, IGF1, PKD1P1,
AGO3, CHKB, MAEA, TENT5A, RNF6, MFAP3L, ITGBL1, RXRA, AGAP1, PTPN13, SIX1, ZNF562, GPSM2, MAPKBP1, BCHE, ASPN, CD9, MAP9, PPP4R3A, ATMIN, TIMP3, BANP, ZCCHC14, SLC2A6, RRAGC,
CCNL2, ZNF318, PGAP6, TRAPPC3, PACSIN2, ISG15, EIF4G3, COL2A1, DUSP4, RNASE1, KAT6A, ATP6V1G1, SFTPB, MFAP4, APLP2, FUBP3, MAPK8IP3, TXNIP, EML3, CDK8, ADAMTS3, TNFRSF21, ZSWIM8, ABHD3, WSB1,
TGOLN2, EIF4G1, KCND3, PRUNE1, FBLN2, BRD2, ITGA8, GSTT1, BAZ2B, CHD9, TRAPPC8, SYNE1, SEPTIN9, CDK13, NADK, IL1R1, CREB1, ARHGEF12, CRTAC1, GUSB, PENK, HMGCS1, LDLRAD4, EDNRA

Decreased expression (249):
S100A7, ANXA1, S100A9, PI3, MMP12, MAL, ADM, RALB, MARCKS, TNFSF10, S100A8, DAXX, SYNGR3, S100A10, HOXB7, CAMK2N1, RGS10, LCP1, DHRS9, CD40, CSTA, ALDH1A1, GPRC5A, ATF3, CLTB,
TFF1, RGCC, KLF4, KLK10, CREB3L1, GUCY2C, SRGN, LGALS13, SERPINB1, MDFIC, MUC4, KRT13, SPRR3, KRT15, CXCL8, SERPINB4, GOLT1B, DRC9, GRB7, TMEM14A, PADI2, TCN1, LASP1, ERAP2, SERPINB3,
PRKCQ, VSNL1, TRIM16, LY6D, IL2RG, DDX11, GDI2, DUOX2, TMEM14B, TM4SF1, CXCL5, PDZK1IP1, CLDN8, CNN2, CARMIL1, FCGBP, C3, KLK8, CXCL10, GJA1, CD86, TFF3, CLDN10, STXBP6, SERPINB2,
CALB2, IL15RA, IFI16, TRIM29, LSM5, KRT5, CLCA4, AGTR1, CD200, BBOX1, FOSB, SERPINA1, HSPA6, WARS1, THBD, AKR1B10, IKBKE, MAGEA3, CALML3, UQCRC2, TIMM22, SERPINB8, EPHB2, ABLIM1, PODXL,
AK4, CD59, NEBL, F2RL1, HSD11B2, ABCG2, RCAN1, HLA-DOB, KRT6B, TMEM176A, FXYD3, IL15, ATG3, IL32, PDE4B, GBP1, CLIC5, PLAUR, C1QBP, MYO1C, GABRP, FGFBP1, MT1H, KRT6A, SLC2A3,
IDO1, ALOX5AP, INHBB, NDC1, PSMB3, CEACAM7, GMDS, PLSCR1, EVI2A, RUVBL1, NEDD9, HMGA1, PTDSS1, PITX1, MRPL39, MT1HL1, NUDT21, LINC00623, OLFML3, RAPGEFL1, ETHE1, RPP40, PEX2, SERPINB6, CD48,
SPINK5, SPRR1A, SCEL, DEFB1, PSMD10, LYRM4, RRAS2, SPON1, COMMD3, KYNU, MUC16, YWHAE, AQP3, PSMB9, TUBB2A, ANXA2P2, VOPP1, H1-2, KCNN4, ILK, PIH1D1, KRT81, OLFML2A, RAB11FIP1, GNA13,
EHBP1, BIRC3, HCK, VAPB, AIM2, FOSL1, FBL, GJB3, MCL1, DIRAS3, GBP2, HSPA2, CRYBG1, CDC123, CMAHP, HSD17B8, ISG20, MAP2K6, CXCL11, ARHGAP15, IFIT3, BAMBI, SLAMF7, IVNS1ABP, MED6,
ATP5F1C, CDC42EP4, CHEK2, TFRC, CXADR, ENO2, AP1S2, BATF3, LGALS4, DMD, HSPD1, CDK2, SSR1, TKTL1, SPDEF, ME2, ZYX, CREM, CLEC2B, GPX2, LCP2, COMMD10, TTC1, ASH2L, LRRN3,
CD27, TPM4, RUBCNL, HAUS4, FAM107A, DIPK1A, TCTN2, CD53, PEA15, DPH5, AOC1, RAI14, TSPAN8, RARRES1, RIMBP2, FOXD1, EDNRB, ECI2, RHCG, EIF4EBP1, AKT3, CCR7, CYP1A1, CD8A

Set: UBA7
ubiquitin-like modifier activating enzyme 7. The modification of proteins with ubiquitin is an important cellular mechanism for targeting abnormal or short-lived proteins for degradation. Ubiquitination involves at least three classes of enzymes: ubiquitin-activating enzymes, or E1s, ubiquitin-conjugating enzymes, or E2s, and ubiquitin-protein ligases, or E3s. This gene encodes a member of the E1 ubiquitin-activating enzyme family. The encoded enzyme is a retinoid target that triggers promyelocytic leukemia (PML)/retinoic acid receptor alpha (RARalpha) degradation and apoptosis in acute promyelocytic leukemia, where it is involved in the conjugation of the ubiquitin-like interferon-stimulated gene 15 protein. [provided by RefSeq, Jul 2008] (NCBI Entrez Gene Database, 7318)
Link: https://ncbi.nlm.nih.gov/gene/7318
